Organism: Homo sapiens
Source: Harmonizome dataset LINCS L1000 CMAP Chemical Perturbation Consensus Signatures
Set type: small molecule perturbation
Association: gene-small molecule associations by differential expression of gene following small molecule perturbation
Measurement: gene expression by L1000 assay

Increased expression (78):
- FRS2 (fibroblast growth factor receptor substrate 2)
- SYNGR3 (synaptogyrin 3)
- KCNC3 (potassium voltage-gated channel subfamily C member 3)
- DDX25 (DEAD-box helicase 25)
- ABCC9 (ATP binding cassette subfamily C member 9)
- NPPB (natriuretic peptide B)
- WASHC4 (WASH complex subunit 4)
- ZNF749 (zinc finger protein 749)
- RBM34 (RNA binding motif protein 34)
- UBA52 (ubiquitin A-52 residue ribosomal protein fusion product 1)
- DIAPH2 (diaphanous related formin 2)
- GABRB2 (gamma-aminobutyric acid type A receptor subunit beta2)
- RPL35A (ribosomal protein L35a)
- WNT16 (Wnt family member 16)
- PCNX2 (pecanex 2)
- MEF2C (myocyte enhancer factor 2C)
- FAM124B (family with sequence similarity 124 member B)
- HSPB8 (heat shock protein family B (small) member 8)
- ARHGDIG (Rho GDP dissociation inhibitor gamma)
- PLEKHA8P1 (pleckstrin homology domain containing A8 pseudogene 1)
- BMP15 (bone morphogenetic protein 15)
- PARD6B (par-6 family cell polarity regulator beta)
- OR2H2 (olfactory receptor family 2 subfamily H member 2)
- ECM1 (extracellular matrix protein 1)
- TMPRSS11E (transmembrane serine protease 11E)
- NCOA2 (nuclear receptor coactivator 2)
- GABRA6 (gamma-aminobutyric acid type A receptor subunit alpha6)
- MED31 (mediator complex subunit 31)
- CPA2 (carboxypeptidase A2)
- TCP10L (t-complex 10 like)
- ROS1 (ROS proto-oncogene 1, receptor tyrosine kinase)
- RPS26 (ribosomal protein S26)
- CER1 (cerberus 1, DAN family BMP antagonist)
- SLC3A1 (solute carrier family 3 member 1)
- KLHL1 (kelch like family member 1)
- SEMA3D (semaphorin 3D)
- PNLIPRP1 (pancreatic lipase related protein 1)
- DCBLD2 (discoidin, CUB and LCCL domain containing 2)
- CELP (carboxyl ester lipase pseudogene)
- DUSP26 (dual specificity phosphatase 26)
- ICAM4 (intercellular adhesion molecule 4 (Landsteiner-Wiener blood group))
- ITFG1 (integrin alpha FG-GAP repeat containing 1)
- SCAF11 (SR-related CTD associated factor 11)
- TRPM1 (transient receptor potential cation channel subfamily M member 1)
- OR2B6 (olfactory receptor family 2 subfamily B member 6)
- RPS6 (ribosomal protein S6)
- OPRM1 (opioid receptor mu 1)
- PHAF1 (phagophore assembly factor 1)
- RAB3B (RAB3B, member RAS oncogene family)
- MAPKAPK2 (MAPK activated protein kinase 2)
- HKDC1 (hexokinase domain containing 1)
- MYO15A (myosin XVA)
- F2RL3 (F2R like thrombin or trypsin receptor 3)
- KIF17 (kinesin family member 17)
- RARB (retinoic acid receptor beta)
- TBX10 (T-box transcription factor 10)
- RPL19 (ribosomal protein L19)
- WFDC8 (WAP four-disulfide core domain 8)
- TDRD3 (tudor domain containing 3)
- ADCK2 (aarF domain containing kinase 2)
- VAX2 (ventral anterior homeobox 2)
- PCDHA5 (protocadherin alpha 5)
- LRRC75B (leucine rich repeat containing 75B)
- SLC5A4 (solute carrier family 5 member 4)
- YWHAH (tyrosine 3-monooxygenase/tryptophan 5-monooxygenase activation protein eta)
- KEAP1 (kelch like ECH associated protein 1)
- ATP5PO (ATP synthase peripheral stalk subunit OSCP)
- LRP6 (LDL receptor related protein 6)
- ZNF778 (zinc finger protein 778)
- DSCAM (DS cell adhesion molecule)
- GPR143 (G protein-coupled receptor 143)
- RUNX2 (RUNX family transcription factor 2)
- PAPOLB (poly(A) polymerase beta)
- ATXN2L (ataxin 2 like)
- ARHGAP24 (Rho GTPase activating protein 24)
- CACNA1B (calcium voltage-gated channel subunit alpha1 B)
- MMP24 (matrix metallopeptidase 24)
- RAB26 (RAB26, member RAS oncogene family)

Decreased expression (31):
- PAFAH1B1 (platelet activating factor acetylhydrolase 1b regulatory subunit 1)
- GLUD1 (glutamate dehydrogenase 1)
- RPS4Y1 (ribosomal protein S4 Y-linked 1)
- PROZ (protein Z, vitamin K dependent plasma glycoprotein)
- KCNJ2 (potassium inwardly rectifying channel subfamily J member 2)
- ZDHHC6 (zDHHC palmitoyltransferase 6)
- MEGF9 (multiple EGF like domains 9)
- NME1 (NME/NM23 nucleoside diphosphate kinase 1)
- ADCY10 (adenylate cyclase 10)
- COL4A5 (collagen type IV alpha 5 chain)
- TBC1D12 (TBC1 domain family member 12)
- AMPD3 (adenosine monophosphate deaminase 3)
- DYRK1A (dual specificity tyrosine phosphorylation regulated kinase 1A)
- NUP155 (nucleoporin 155)
- USP6NL (USP6 N-terminal like)
- DHX40 (DEAH-box helicase 40)
- STAB1 (stabilin 1)
- FNDC3A (fibronectin type III domain containing 3A)
- IL3 (interleukin 3)
- SLC4A4 (solute carrier family 4 member 4)
- TAFAZZIN (tafazzin, phospholipid-lysophospholipid transacylase)
- PCDHA9 (protocadherin alpha 9)
- PCDHGB5 (protocadherin gamma subfamily B, 5)
- HCLS1 (hematopoietic cell-specific Lyn substrate 1)
- KLHL9 (kelch like family member 9)
- PLCD1 (phospholipase C delta 1)
- BTK (Bruton tyrosine kinase)
- CNTLN (centlein)
- WDFY3 (WD repeat and FYVE domain containing 3)
- BEX3 (brain expressed X-linked 3)
- ADNP2 (ADNP homeobox 2)

Gene set: BRD-K29379469
